Organism: Homo sapiens
Source: Enrichr library LINCS L1000 Chem Pert
Set type: genes differentially expressed after treatment with a drug or compound
Resource: https://clue.io/

Up-regulated or higher (54):
- REG3A (regenerating family member 3 alpha)
- CA2 (carbonic anhydrase 2)
- IFT25 (intraflagellar transport 25)
- CIT (citron rho-interacting serine/threonine kinase)
- GSTT1 (glutathione S-transferase theta 1)
- PLIN2 (perilipin 2)
- H2BC12 (H2B clustered histone 12)
- KIF2C (kinesin family member 2C)
- CXADR (CXADR cell adhesion molecule)
- FGFR1 (fibroblast growth factor receptor 1)
- CITED2 (Cbp/p300 interacting transactivator with ED-rich tail 2)
- VTCN1 (V-set domain containing T cell activation inhibitor 1)
- TUBB2A (tubulin beta 2A class IIa)
- SQOR (sulfide quinone oxidoreductase)
- SEPTIN10 (septin 10)
- GEM (GTP binding protein overexpressed in skeletal muscle)
- PRKAR2B (protein kinase cAMP-dependent type II regulatory subunit beta)
- H1-2 (H1.2 linker histone, cluster member)
- XIST (X inactive specific transcript)
- IQGAP1 (IQ motif containing GTPase activating protein 1)
- RGS2 (regulator of G protein signaling 2)
- ADH1B (alcohol dehydrogenase 1B (class I), beta polypeptide)
- CD36 (CD36 molecule (CD36 blood group))
- SCGB1D2 (secretoglobin family 1D member 2)
- CLCA1 (chloride channel accessory 1)
- CYP1B1 (cytochrome P450 family 1 subfamily B member 1)
- TM7SF2 (transmembrane 7 superfamily member 2)
- FKBP1B (FKBP prolyl isomerase 1B)
- PLPP3 (phospholipid phosphatase 3)
- HEBP1 (heme binding protein 1)
- FABP4 (fatty acid binding protein 4)
- NLRP2 (NLR family pyrin domain containing 2)
- PCDH9 (protocadherin 9)
- TOB1 (transducer of ERBB2, 1)
- TIMP3 (TIMP metallopeptidase inhibitor 3)
- FYN (FYN proto-oncogene, Src family tyrosine kinase)
- DPT (dermatopontin)
- TXNRD1 (thioredoxin reductase 1)
- SCGB2A2 (secretoglobin family 2A member 2)
- EPHX1 (epoxide hydrolase 1)
- FAM117A (family with sequence similarity 117 member A)
- BPTF (bromodomain PHD finger transcription factor)
- ADGRG2 (adhesion G protein-coupled receptor G2)
- GSTZ1 (glutathione S-transferase zeta 1)
- TUBB2B (tubulin beta 2B class IIb)
- MYCL (MYCL proto-oncogene, bHLH transcription factor)
- PALLD (palladin, cytoskeletal associated protein)
- ENAH (ENAH actin regulator)
- HOXA5 (homeobox A5)
- ARHGAP29 (Rho GTPase activating protein 29)
- GPX3 (glutathione peroxidase 3)
- PEG10 (paternally expressed 10)
- LUC7L3 (LUC7 like 3 pre-mRNA splicing factor)
- JAK1 (Janus kinase 1)

Down-regulated or lower (66):
- ACAA1 (acetyl-CoA acyltransferase 1)
- ADAM12 (ADAM metallopeptidase domain 12)
- ALCAM (activated leukocyte cell adhesion molecule)
- AMIGO2 (adhesion molecule with Ig like domain 2)
- BCAT1 (branched chain amino acid transaminase 1)
- CALB1 (calbindin 1)
- CBR3 (carbonyl reductase 3)
- CCL18 (C-C motif chemokine ligand 18)
- CCL2 (C-C motif chemokine ligand 2)
- CDH2 (cadherin 2)
- CX3CR1 (C-X3-C motif chemokine receptor 1)
- CYTH1 (cytohesin 1)
- DACT1 (dishevelled binding antagonist of beta catenin 1)
- DDAH1 (dimethylarginine dimethylaminohydrolase 1)
- DOCK10 (dedicator of cytokinesis 10)
- EDN1 (endothelin 1)
- EGF (epidermal growth factor)
- FCGR1BP (Fc gamma receptor Ib, pseudogene)
- FOSL1 (FOS like 1, AP-1 transcription factor subunit)
- FXYD3 (FXYD domain containing ion transport regulator 3)
- FXYD5 (FXYD domain containing ion transport regulator 5)
- GBP1 (guanylate binding protein 1)
- GJA1 (gap junction protein alpha 1)
- GRIA2 (glutamate ionotropic receptor AMPA type subunit 2)
- GTF3A (general transcription factor IIIA)
- HBEGF (heparin binding EGF like growth factor)
- HMGCS1 (3-hydroxy-3-methylglutaryl-CoA synthase 1)
- HSPA8 (heat shock protein family A (Hsp70) member 8)
- ICAM1 (intercellular adhesion molecule 1)
- IFI16 (interferon gamma inducible protein 16)
- IFRD2 (interferon related developmental regulator 2)
- IGFBP3 (insulin like growth factor binding protein 3)
- IGL (immunoglobulin lambda locus)
- IL32 (interleukin 32)
- JMJD6 (jumonji domain containing 6, arginine demethylase and lysine hydroxylase)
- KRT14 (keratin 14)
- KRT17 (keratin 17)
- LGALS3BP (galectin 3 binding protein)
- MAPK13 (mitogen-activated protein kinase 13)
- MYBPC1 (myosin binding protein C1)
- NRIP3 (nuclear receptor interacting protein 3)
- PDGFC (platelet derived growth factor C)
- PDLIM1 (PDZ and LIM domain 1)
- PPP2R3C (protein phosphatase 2 regulatory subunit B''gamma)
- PSMB8 (proteasome 20S subunit beta 8)
- PYCR1 (pyrroline-5-carboxylate reductase 1)
- RAD23B (RAD23 nucleotide excision repair protein B)
- RASA1 (RAS p21 protein activator 1)
- RGS1 (regulator of G protein signaling 1)
- RGS4 (regulator of G protein signaling 4)
- RHOBTB3 (Rho related BTB domain containing 3)
- S100A11 (S100 calcium binding protein A11)
- S100A2 (S100 calcium binding protein A2)
- SAMSN1 (SAM domain, SH3 domain and nuclear localization signals 1)
- SLC16A3 (solute carrier family 16 member 3)
- SLC7A5 (solute carrier family 7 member 5)
- SLPI (secretory leukocyte peptidase inhibitor)
- TACSTD2 (tumor associated calcium signal transducer 2)
- TAGLN2 (transgelin 2)
- TCIM (transcriptional and immune response regulator)
- THBS1 (thrombospondin 1)
- TM4SF1 (transmembrane 4 L six family member 1)
- TPM4 (tropomyosin 4)
- TRAPPC3 (trafficking protein particle complex subunit 3)
- VDAC1 (voltage dependent anion channel 1)
- XBP1 (X-box binding protein 1)

Gene set: LJP008 HA1E 24H-I-BET-0.37
